Gene list: Genes Changed In The Astrocytes Of R6/2 Mice Vs WT At 1 Month Old GSE124846
Species: Homo sapiens
Database: Enrichr library HDSigDB Human 2021
Study: GSE124846
Set type: gene signatures collected for Huntington's disease research
Resource: https://www.hdinhd.org/

Genes (827):
ABCA8, ABCC5, ABI1, ABI3, ABI3BP, ACAT2, ACIN1, ACOT1, ACOT2, ACSL3, ACSS3, ACTN1, ACTN2, ACVR1C, ACY1, ADAM23, ADAMTS19, ADAMTS20, ADAMTSL3, ADCY5, ADGB, ADORA1, ADORA2A, ADRA1B, ADRA2C,
AEBP1, AFF4, AGAP2, AGO4, AGPAT4, AGPAT5, AGT, AHCTF1, AHCYL1, AK1, AK9, ALDH1A1, ANKDD1A, ANKRD34B, ANKRD40, ANKS1B, ANO2, ANO3, AP1S3, AP3S1, APH1A, APTX, AQP4, ARAP2, ARFGEF3,
ARHGAP32, ARHGEF2, ARHGEF3, ARL3, ARL6, ARMC3, ARPP19, ARPP21, ARSG, ASB2, ASIC1, ASPA, ASPG, ASPNAT, ASTN1, ATG4C, ATP2A2, ATP2B1, ATP2B2, ATP6AP1L, ATP7A, ATRX, B3GAT1, B3GAT2, BACE2,
BAIAP2, BAX, BBLN, BBOX1, BBX, BCL11B, BCL2L1, BDH1, BET1, BIN1, BMP6, BPTF, BRD3OS, CA11, CA12, CA14, CABLES1, CABP1, CACNA1B, CACNA2D1, CACNB3, CACNG6, CALML4, CALU, CAMK1G,
CAMK2B, CAMK2N1, CAMKK2, CAPN2, CAPSL, CARD10, CAT, CCDC12, CCDC157, CCDC3, CCND2, CCNG1, CCNL1, CCSER1, CD163, CD38, CD4, CD81, CD82, CD9, CDC42EP2, CDH18, CDH22, CDH8, CDK12,
CDK19, CDKL2, CDKN1A, CEBPA, CEP295, CEP350, CEP41, CEROX1, CERS1, CERS2, CETN4P, CFAP144, CFAP144P1, CFAP161, CFAP91, CGNL1, CHCHD3, CHD2, CHGA, CHI3L1, CHPT1, CHRM4, CHST11, CIBAR2, CLDN11,
CLIP4, CLSPN, CMTM5, CMTM7, CNMD, CNOT1, CNP, CNR1, CNTN6, CNTNAP2, COCH, COL6A3, COQ8B, CORO7, COTL1, COX6B2, CRIP2, CRIPT, CROCC, CRTAC1, CRYAB, CSMD3, CTDP1, CTSD, CTSH,
CTSO, CTXN1, CX3CL1, CXXC5, CYP20A1, CYP26B1, CYP2J2, CYP46A1, CYP4X1, CYP51A1, DALRD3, DAW1, DBNDD2, DCC, DCX, DDO, DDR1, DDX46, DENND5A, DESI1, DEXI, DGKE, DHRS1, DIDO1, DLGAP3,
DMKN, DMXL1, DNAJB13, DNAJB2, DNALI1, DOCK5, DOCK7, DOK5, DOK7, DRC7, DRC9, DRD1, DSG1, DTX1, DTX4, EDNRB, EFCAB7, EFNB3, EGLN1, EGR3, EI24, ELOF1, EMILIN2, EML1, EMP2,
ENHO, ENPP2, EP300, EPHA6, EPHA7, EPHX1, EPPK1, ERBB3, ERF, ERH, ERMN, ERO1A, ETNPPL, ETV4, EVI2A, EXPH5, FA2H, FADS1, FADS2, FAM120C, FAM162A, FAM163B, FAM167A, FAM174A, FAM20A,
FAM43A, FAM81A, FBXL16, FBXL2, FGD3, FGF7, FIBCD1, FIRRE, FKBP2, FMNL1, FOXJ1, FRMD8, FRMD8P1, FRY, FTX, FXYD1, FZD10, GALNT1, GALNT18, GAP43, GAS2L1, GAS6, GATAD1, GATM, GBX1,
GFAP, GFOD1, GJA1, GJB1, GJC3, GKN3P, GLIPR2, GNA13, GOLGA3, GPD1, GPR12, GPR139, GPR26, GPR37, GPR83, GPR88, GPRASP1, GPRC5B, GPRIN3, GPX3, GREB1L, GRIN2C, GRM1, GSG1L, GSN,
GSTM1, GSTM2, GSTM5, H2AC4, H2AC8, H3C13, H3C14, H3C15, H3C2, HACD2, HAPLN2, HAS3, HBB, HBD, HCFC1, HDAC5, HDC, HECW1, HELZ, HERC1, HEY1, HEYL, HIPK4, HLA-DMB, HMGCS1,
HMGN5, HNRNPH3, HOMER1, HOOK1, HPCA, HRAS, HRH3, HRK, HS3ST2, HSP90B1, HSP90B2P, HSPB8, HTR2C, HTT, ID1, ID2, IDH1, IER5, IER5L, IFRD1, IGF2R, IGFBP4, IGSF1, IGSF9, IL17RC,
IL1RAP, INHBA, INPP5J, INSR, INSYN1, INTS2, IQUB, IRAK2, ISM1, ITGA5, ITGB4, ITIH3, ITPK1, ITPKB, IVNS1ABP, JAG1, JCAD, JMY, JUN, JUND, KANK4, KAZN, KCNA5, KCNAB1, KCNC2,
KCNC4, KCNE5, KCNG4, KCNH4, KCNIP3, KCNJ10, KCNJ16, KCNK13, KCNN1, KCNQ1OT1, KIAA0232, KIF13B, KIF6, KIFC3, KIT, KLF10, KLF9, KLHL14, KLHL2, KLK6, KMT2D, KRT10, KRT9, KYAT3, LBH,
LBP, LCAT, LDLRAD4, LGI3, LGI4, LHFPL6, LIMS2, LIN28B, LIN7B, LINC-PINT, LINGO3, LMO2, LPAR1, LPCAT3, LPCAT4, LPIN3, LRFN5, LRIG1, LRP2, LRRC10B, LRRC23, LRRC34, LRRC61, LRRN3, LRRTM4,
LST1, LUC7L, LXN, LYNX1, LYNX1-SLURP2, MAFA, MAG, MAL, MANEA, MAP3K13, MAP6D1, MAPK8IP1, MBP, MDM4, MDN1, MEG3, MEG8, MEIG1, MELTF, MFSD2A, MGA, MLIP, MMP2, MOG, MS4A6A,
MS4A6E, MSANTD3-TMEFF1, MT-CO2, MT-CO3, MTHFD2, MXRA7, MYCBP2, MYH7, MYL12A, MYL12B, MYO3B, MYO9A, N4BP3, NCLN, NCOA2, NDRG1, NDRG2, NDST3, NDUFA1, NEAT1, NEFH, NEFM, NETO2, NEXMIF, NF1,
NF2, NKTR, NKX6-2, NPAS2, NPR3, NPTX1, NREP, NTAQ1, NUDCD1, NUDT4, NYAP2, OCRL, ODC1, OGFOD1, OGT, OLIG1, OPALIN, OR10H1, OR10H2, OR10H5, OR6X1, P2RY14, P2RY2, PADI2, PAPPA,
PAPSS2, PAQR3, PAQR4, PAQR6, PBRM1, PBX4, PCDH19, PCDH7, PCDHA2, PCDHA7, PCDHA9, PCDHB11, PCDHB12, PCSK6, PDE10A, PDE4D, PDE7B, PDGFD, PDXK, PEG3, PENK, PEX5L, PFKFB3, PGPEP1, PHACTR1,
PHIP, PHKA1, PHYHIP, PIGC, PIK3CD, PKIG, PLA2G7, PLCB1, PLD3, PLEKHA2, PLEKHM3, PLK5, PLLP, PLOD1, PLP1, PLS1, PLTP, PM20D1, PMEPA1, PMP22, PMVK, PNPLA7, POGZ, POLR2A, POLR3A,
PPFIA2, PPIL6, PPP1CB, PPP1R12B, PPP1R16B, PPP1R1A, PPP1R1B, PPP1R9B, PPP2R2C, PPP3CA, PRKAG2, PRKCB, PROS1, PRPS2, PRR14L, PRR18, PRRT3, PTCHD4, PTGDS, PTHLH, PTMA, PTP4A2, PTPN5, PTPRN, PTPRN2,
PVALB, RAB11FIP4, RAB15, RALA, RANBP17, RAPGEF6, RAPGEFL1, RAPH1, RARRES2, RASA3, RASD2, RASGEF1A, RASGEF1B, RASGRP2, RASL10B, RASSF4, RBFOX2, RBM12B, RBM24, RBM3, RBM39, RBM5, RC3H2, RCOR2, RDH5,
RELCH, RENBP, RGS14, RGS4, RGS9, RHBDL3, RHOB, RICTOR, RIDA, RIN1, RIN2, RIOK1, RND2, RNF227, RNF25, RNFT1, RNPC3, RPS6KA5, RRAS, RSPH1, RSPH10B, RSPH10B2, RSRP1, RTKN, RTL1,
RTL5, RXFP2, RYR1, S1PR5, SAMD1, SBSN, SCAF11, SCARB2, SCD, SCLY, SCN1B, SCN2A, SCN3A, SCN3B, SCN4B, SCN7A, SCRG1, SDC4, SDF2L1, SEC14L2, SEC61A1, SEC62, SEL1L3, SEMA3C, SEMA3E,
SEMA7A, SEPTIN4, SEPTIN5, SERF2, SESN3, SFRP5, SGK2, SGPP2, SHC4, SHH, SKIL, SLC12A2, SLC12A4, SLC14A1, SLC20A1, SLC25A21, SLC2A1, SLC35D1, SLC35D3, SLC38A10, SLC38A2, SLC39A8, SLC43A3, SLC44A1, SLC4A10,
SLC5A11, SLC6A11, SLC6A19, SLC6A8, SLC6A9, SLC7A8, SLC8A2, SLCO1A2, SLCO4C1, SLF2, SLITRK3, SLITRK4, SLITRK6, SMAD7, SMCHD1, SMIM3, SMIM30, SMO, SMOX, SMPD3, SNAPC3, SP7, SPAG8, SPARC, SPARCL1,
SPATA1, SPATA31D1, SPC24, SPIRE1, SPSB1, SPTAN1, SQLE, SRL, SRRM1, SRRM2, SRSF6, STAC2, STARD10, STEAP3, STK32C, STMN4, STRN, STXBP5L, SULF2, SYNDIG1L, SYNRG, SYT12, SYT2, TAFA5, TAGLN,
TAL1, TASOR2, TBC1D12, TCP11, TEKT1, TESC, TESK2, TEX264, TF, TGS1, TH, THBS4, TIA1, TLCD1, TMEFF1, TMEM121B, TMEM125, TMEM135, TMEM150B, TMEM178A, TMEM229B, TMEM231, TMEM232, TMEM245, TMEM278,
TMEM47, TMEM63A, TMEM86A, TMEM98, TMOD1, TNFAIP6, TOM1L1, TOMM6, TOR3A, TP73, TPM1, TPPP, TPPP3, TPR, TPRKB, TPRN, TRH, TRIO, TRIP12, TRPM7, TSPAN12, TSPAN2, TTC12, TTLL9, TTN,
TTYH2, TUBA4A, TUBB2A, TUBB4B, TXNIP, UBE2QL1, UBTD1, UBTF, UBXN10, UCK2, UCMA, UFSP1, UGT8, UNC13B, UNC5B, UNC79, UNC80, USF2, USP34, VAMP1, VEGFA, VEZT, VIP, VPS13C, VSTM4,
VWA1, WASF3, WSB1, WWTR1, XKR4, XRN1, ZBTB16, ZDBF2, ZDHHC14, ZDHHC22, ZFC3H1, ZFHX4, ZFP36L2, ZFYVE28, ZGRF1, ZKSCAN8, ZNF136, ZNF318, ZNF329, ZNF333, ZNF398, ZNF451, ZNF598, ZNF638, ZNF780A,
ZSWIM8, ZUP1
